Sunitinib_SNU-423
Homo sapiens, Harmonizome dataset Tahoe Therapeutics Tahoe 100M Perturbation Atlas

Sunitinib perturbation in SNU-423 cell line (Tahoe Therapeutics)

Set type: drug perturbation
Association: gene-drug perturbation associations by differential expression of gene following drug perturbation
Measurement: gene expression by RNA-seq

Increased expression (100):
AGAP1, MYH9, DCBLD2, KCNMA1, AKAP12, IQCJ-SCHIP1, GBE1, VCL, MAGI2, MT2A, GPC6, ZMYND8, HMGA2, ZBTB38, SMYD3, ATXN1, IGFN1, CD44, ASPH, ITGA2, IFIT3, GLIS3, STAT1, EFNA5, IFI16,
ERRFI1, NAV1, LRRFIP1, CDH13, PHLDA1, PITPNC1, RIGI, NAV2, PRELID2, OSMR, TANC2, SEPTIN9, HDAC9, PSD3, ABL2, DOCK5, EPAS1, PPARD, RAD51B, IFI6, PARP14, FMN1, MCL1, IMMP2L, RUNX1,
ARFGEF3, SIPA1L1, STC1, TMEM132D, BICC1, ADAM12, MACF1, GRIN2A, COL6A3, BACE2, SLC39A11, HSPA5, FBXL7, WWOX, GOLGB1, ITGA3, PCBP3, NABP1, STK17A, PHLDB2, ARHGAP5, MBD5, RABGEF1, CASK, ARB2A,
DUSP5, NAMPT, RALY, EXOC4, NT5E, GFPT2, CDCP1, EGFR, CHD9, FHIT, MLPH, VMP1, BPTF, NPC1, FAM20C, PPFIBP1, NALF1, TFPI, ZSWIM6, TBC1D22A, LHFPL2, PAPPA, ZHX2, SPSB1, SP100

Decreased expression (100):
- UGCG (UDP-glucose ceramide glucosyltransferase)
- FN1 (fibronectin 1)
- CADM1 (cell adhesion molecule 1)
- SPARC (secreted protein acidic and cysteine rich)
- HSP90AB1 (heat shock protein 90 alpha family class B member 1)
- VIM (vimentin)
- TSC22D2 (TSC22 domain family member 2)
- ERO1A (endoplasmic reticulum oxidoreductase 1 alpha)
- ZNF292 (zinc finger protein 292)
- GAPDH (glyceraldehyde-3-phosphate dehydrogenase)
- PABPC1 (poly(A) binding protein cytoplasmic 1)
- FTH1 (ferritin heavy chain 1)
- QKI (QKI, KH domain containing RNA binding)
- RPS6 (ribosomal protein S6)
- EEF2 (eukaryotic translation elongation factor 2)
- SOD2 (superoxide dismutase 2)
- SPAG9 (sperm associated antigen 9)
- ADM (adrenomedullin)
- P4HA1 (prolyl 4-hydroxylase subunit alpha 1)
- HELZ (helicase with zinc finger)
- YBX1 (Y-box binding protein 1)
- WTAP (WT1 associated protein)
- HSP90B1 (heat shock protein 90 beta family member 1)
- PCBP2 (poly(rC) binding protein 2)
- KMT2E (lysine methyltransferase 2E (inactive))
- NAP1L1 (nucleosome assembly protein 1 like 1)
- WSB1 (WD repeat and SOCS box containing 1)
- EPS8 (EGFR pathway substrate 8, signaling adaptor)
- RBM39 (RNA binding motif protein 39)
- RBPJ (recombination signal binding protein for immunoglobulin kappa J region)
- OGA (O-GlcNAcase)
- RLF (RLF zinc finger)
- ATP13A3 (ATPase 13A3)
- TMEM123 (transmembrane protein 123)
- UBA6 (ubiquitin like modifier activating enzyme 6)
- TAPBP (TAP binding protein)
- MXI1 (MAX interactor 1, dimerization protein)
- NT5C2 (5'-nucleotidase, cytosolic II)
- GOLGA4 (golgin A4)
- PGK1 (phosphoglycerate kinase 1)
- TFG (trafficking from ER to golgi regulator)
- FXR1 (FMR1 autosomal homolog 1)
- PTMA (prothymosin alpha)
- WAC (WW domain containing adaptor with coiled-coil)
- MATR3 (matrin 3)
- EEF1G (eukaryotic translation elongation factor 1 gamma)
- HILPDA (hypoxia inducible lipid droplet associated)
- ZNF207 (zinc finger protein 207)
- GNAS (GNAS complex locus)
- EPB41L2 (erythrocyte membrane protein band 4.1 like 2)
- RYBP (RING1 and YY1 binding protein)
- RPLP0 (ribosomal protein lateral stalk subunit P0)
- HLA-A (major histocompatibility complex, class I, A)
- IER3 (immediate early response 3)
- NPEPPS (aminopeptidase puromycin sensitive)
- SFTPA2 (surfactant protein A2)
- PTPRJ (protein tyrosine phosphatase receptor type J)
- MARCKS (myristoylated alanine rich protein kinase C substrate)
- UVRAG (UV radiation resistance associated)
- KIF13A (kinesin family member 13A)
- PNISR (PNN interacting serine and arginine rich protein)
- NUP153 (nucleoporin 153)
- RAB1A (RAB1A, member RAS oncogene family)
- FHIP1A (FHF complex subunit HOOK interacting protein 1A)
- ELL2 (elongation factor for RNA polymerase II 2)
- FTL (ferritin light chain)
- TENT5A (terminal nucleotidyltransferase 5A)
- LDHA (lactate dehydrogenase A)
- RNF145 (ring finger protein 145)
- USP9X (ubiquitin specific peptidase 9 X-linked)
- APLP2 (amyloid beta precursor like protein 2)
- SEPTIN7 (septin 7)
- MAP3K2 (mitogen-activated protein kinase kinase kinase 2)
- ZFP36L1 (ZFP36 like 1 zinc finger CCCH-type)
- RICTOR (RPTOR independent companion of MTOR complex 2)
- RPS8 (ribosomal protein S8)
- LAMP2 (lysosome associated membrane protein 2)
- ZFAND3 (zinc finger AN1-type containing 3)
- OPTN (optineurin)
- DYRK1A (dual specificity tyrosine phosphorylation regulated kinase 1A)
- GPBP1 (GC-rich promoter binding protein 1)
- FAM162A (family with sequence similarity 162 member A)
- ARID4B (AT-rich interaction domain 4B)
- SCD (stearoyl-CoA desaturase)
- RAB6A (RAB6A, member RAS oncogene family)
- RPL39 (ribosomal protein L39)
- KDM6A (lysine demethylase 6A)
- HNRNPA1 (heterogeneous nuclear ribonucleoprotein A1)
- EDIL3 (EGF like and discoidin domains 3)
- WDR45B (WD repeat domain 45B)
- PHF21A (PHD finger protein 21A)
- TBC1D12 (TBC1 domain family member 12)
- RPLP1 (ribosomal protein lateral stalk subunit P1)
- CCNL1 (cyclin L1)
- PHIP (PHIP subunit of CUL4-Ring ligase complex)
- MYOF (myoferlin)
- USP37 (ubiquitin specific peptidase 37)
- TAF1D (TATA-box binding protein associated factor, RNA polymerase I subunit D)
- CSDE1 (cold shock domain containing E1)
- SETD5 (SET domain containing 5)
